Set: Clonidine (hydrochloride)_SNU-423
Species: Homo sapiens
Database: Harmonizome dataset Tahoe Therapeutics Tahoe 100M Perturbation Atlas
Description: Clonidine (hydrochloride) perturbation in SNU-423 cell line (Tahoe Therapeutics)
Set type: drug perturbation
Association: gene-drug perturbation associations by differential expression of gene following drug perturbation
Measurement: gene expression by RNA-seq

Increased expression (100):
MYH9 KCNMA1 HSP90B1 IGFN1 NAP1L1 ADM COL6A3 TPT1 AKAP12 IER3 HSP90AB1 PPP1R15A FTL COL5A1 ASPH CDH13 CALR INTS6 BNIP3 GBE1 MT2A TMSB10 B2M RPL23 HDAC9
HSPA5 RPS12 MACF1 RPS3 VIM HIVEP2 PTMA FMNL2 EIF1 TMSB4X ENO1 HNRNPU SQSTM1 RPL37A SPTBN1 RPL7A BACE2 TMEM132D RPS8 SEPTIN9 EEF2 HMGA2 MSN MLPH CEP250
RND3 NEDD4L LAMC1 AFF3 RPS6 HSP90AA1 HILPDA PRELID2 NFE2L1 AHNAK RPL12 FRMPD4 ZSWIM6 COL7A1 IGF2R CANX SMG1 BRD2 EEF1A1 TRIO MYO10 MYL6 RPL3 EGFR PABPC1
SPTAN1 HNRNPA1 DST COL6A2 RPLP2 PACSIN2 HNRNPH1 MAGI2 BASP1 HNRNPA2B1 GPC6 PPFIA4 TTC3 GADD45B VAC14 PGK1 UBASH3B TPI1 SMYD3 PDIA6 DUSP10 RPS19 GOLGB1 PRRC2C JUN

Decreased expression (100):
FN1, DCBLD2, NAMPT, FTH1, CD44, GAPDH, PHLDB2, VCL, BICC1, RTN4, FNDC3B, EDIL3, MKI67, ITGB1, ELL2, CDCP1, TPM4, STAT1, CENPF, OSMR, HIF1A, FRMD4A, TAPBP, UGCG, SBF2,
IFIT3, SCD, SMAD3, RIGI, CASK, TOP2A, ZMYND8, PARP14, SERPINE1, TFPI, MX1, EXT1, POLR2A, TXNRD1, PALLD, ACSL4, THBS1, ANXA2, PTBP3, ZNFX1, PTPN12, FRMD5, NDRG1, TENT5A, KIF4A,
PLSCR1, HLA-E, NCOA7, RB1CC1, TPX2, DIAPH3, KLF7, RNF24, SPARC, EGR1, JMJD1C, RASA2, KLF6, DENND5A, CADM1, PAPPA, ARPC2, VMP1, ANLN, TNNC1, SYAP1, ARL6IP1, DLG1, OAS3, SMC4,
ASPM, RAI14, CKAP5, ARRDC3, UBE2E2, MX2, BRWD3, IL1RAP, LOXL2, RUNX2, THOC2, AFF4, CTSD, LAMP2, IL1RAPL1, TMEM41B, NR3C1, PNPT1, DDX60L, XRN1, OAS2, NF1, DUSP5, KHDRBS1, KIF18A
